Gene list: BE-67-QZ92_0.01uM
Species: Homo sapiens
Database: Harmonizome dataset NIBR DRUG-seq U2OS MoA Box Gene Expression Profiles
Description: Dose=0.01uM, Hydrochlorothiazide, SLC12A3 gene inhibitor targeting CA1, CA4, SLC12A3, CA5B (Novartis, 3639)
Link: https://pubchem.ncbi.nlm.nih.gov/compound/3639
Set type: drug perturbation
Association: gene-drug perturbation associations by differential expression of gene following drug perturbation
Measurement: gene expression by RNA-seq

Increased expression (37):
- RPS18 (ribosomal protein S18)
- TBCB (tubulin folding cofactor B)
- GSTP1 (glutathione S-transferase pi 1)
- NDUFA11 (NADH:ubiquinone oxidoreductase subunit A11)
- POLR2I (RNA polymerase II subunit I)
- RPL18A (ribosomal protein L18a)
- CDC20 (cell division cycle 20)
- RPS15A (ribosomal protein S15a)
- PPDPF (pancreatic progenitor cell differentiation and proliferation factor)
- RPL8 (ribosomal protein L8)
- LGALS1 (galectin 1)
- LSM7 (LSM7 homolog, U6 small nuclear RNA and mRNA degradation associated)
- TIMP1 (TIMP metallopeptidase inhibitor 1)
- COX4I1 (cytochrome c oxidase subunit 4I1)
- NDUFB7 (NADH:ubiquinone oxidoreductase subunit B7)
- RACK1 (receptor for activated C kinase 1)
- S100A9 (S100 calcium binding protein A9)
- SSR4 (signal sequence receptor subunit 4)
- NDUFS7 (NADH:ubiquinone oxidoreductase core subunit S7)
- BLVRB (biliverdin reductase B)
- S100A6 (S100 calcium binding protein A6)
- RPL18 (ribosomal protein L18)
- SLC25A6 (solute carrier family 25 member 6)
- RPS9 (ribosomal protein S9)
- RPS5 (ribosomal protein S5)
- PNKD (PNKD metallo-beta-lactamase domain containing)
- NDUFB10 (NADH:ubiquinone oxidoreductase subunit B10)
- POLD2 (DNA polymerase delta 2, accessory subunit)
- RPS27 (ribosomal protein S27)
- RPL28 (ribosomal protein L28)
- KRT18 (keratin 18)
- RPL37A (ribosomal protein L37a)
- COX8A (cytochrome c oxidase subunit 8A)
- FAHD2B (fumarylacetoacetate hydrolase domain containing 2B)
- IFITM3 (interferon induced transmembrane protein 3)
- PSMB6 (proteasome 20S subunit beta 6)
- FAHD2A (fumarylacetoacetate hydrolase domain containing 2A)

Decreased expression (13):
MAGEA12, MCM3, LRRC37B, PSMD10, TPM1, NDN, SLBP, ALDH9A1, QRICH1, CCNK, PGM1, USP21, AFG3L2
